A549 MOCETINOSTAT 1ΜM 24H
Homo sapiens, Enrichr library Sciplex Drug Perturbation Signatures 2025

Set type: genes differentially expressed after treatment with a drug or compound
Resource: https://jaspar.elixir.no/

Up-regulated or higher (500):
IER3, KIF1A, EEF1A2, RTN3, LPIN1, NCOA3, MYCBP2, NCOR2, PPM1E, MIB1, DZIP1, LDHD, AGR2, CALR, SEC31A, CALM2, EML6, SYTL2, SERPINE1, SNX6, PDZD8, SLC25A25, FKBP10, DLGAP3, SARM1,
KRT8, CTSD, RNF24, CPEB4, DNAJC1, EEIG1, P2RX4, AUTS2, SOX4, RPS5, UACA, CACNG7, FRYL, KRT19, ISYNA1, ELOVL6, NCOA7, NXN, PPP1R9A, EGFR, MPG, ELF3, ACACA, IGF2BP2, YIPF5,
LIMCH1, ALDH1A1, TMEM123, ARHGAP12, IQGAP2, SBNO1, TSEN2, PAPSS2, RPLP2, TBCD, SCARB1, ZNF367, PRKD2, ZMIZ2, STX6, IL18, TMEM41B, SYT1, SHTN1, RAB10, RPS3, ANXA1, SERPINB9, CPM, MBD4,
RO60, EIF4G3, TFPI2, SLC2A13, YBX3, SMYD3, VMP1, SLC22A23, C3, CERS4, DST, SLC19A3, SGSM1, DAG1, KCNK6, SSBP2, CAMK1D, EPAS1, SRGAP1, UBE2E2, ASCC1, CTNNA2, GTF2A2, WWC1, CD44,
RPS2, SCN9A, MYH10, BSG, GTF2IRD1, SOS2, EIF5B, MCU, MAPT, EGLN3, ERBB4, BABAM2, AGTPBP1, SWAP70, FGFR1, STAT3, NCEH1, ST3GAL1, CYP24A1, MEIS2, PRKCA, RECK, RPL18, DMWD, GRID1,
FASN, HDAC9, CYB5B, SDC1, FGG, CHGB, CYFIP2, FDFT1, XRRA1, MAGED1, LACTB, MORC2, GLS2, VCL, ITGAV, FRMD5, RORA, SLC2A1, RB1CC1, WSB1, JAZF1, FADS2, ANKRD6, RNF13, COL4A3,
HYOU1, DHCR7, MEGF8, AKAP1, AFF1, RAP1GAP2, SLC38A1, RPL11, TNFRSF21, ARMH1, RAB3B, PCNX2, SPTSSA, RALGAPA2, SLC39A6, PLCB4, ADCY9, RBM15, HM13, FNDC3B, DOCK9, RPS6KA3, ARHGEF28, NRCAM, TRIO,
SCD, TEX264, RBMS2, SLC1A5, SKP1, SLC35D4, TANC1, PLCG2, NR6A1, SLFN5, KIF3C, HOOK3, RTN4, FER, UTRN, COL5A2, MMAB, LIMA1, SLC16A3, PEAK1, CCNYL1, FLNB, CNNM1, EIF3H, HIBADH,
AKR1C1, MARCKS, LSR, NAV2, ENTREP2, TBCE, PLD3, CISD1, IDH2, VEZT, CREB3L2, CEACAM6, ABTB3, PTK2, FLNA, PPIB, PLEKHH2, ZMAT4, XKR6, PARD3, NHS, NUDC, RTN2, AKAP13, ADD3,
RPS27, FAM13B, MYO1E, SUCO, ELL2, DOCK5, FCGBP, ANXA4, HIVEP3, GPCPD1, PPP3CA, RPL28, KDM5B, ERC2, LMBR1, CAPZB, AGPAT2, MED12L, USP9X, SPRED2, NR2C1, MAML2, SRBD1, TXNRD1, BAIAP2L1,
DYNC2H1, MBNL1, SAMD12, LMO7, FAM107B, SLTM, MACROD2, CST3, SLC7A2, LGR4, COX7A2, CMIP, LXN, PRSS23, SMUG1, RETREG3, ST6GALNAC3, PBX1, FGD6, S100A4, GGT7, TRIT1, PDK4, ZNF592, MED29,
ACBD3, GDPD1, KLHL5, MYH14, AGFG1, NIPSNAP1, KATNIP, RNF43, SLC9A1, TRAM2, SCD5, DNHD1, CARMIL1, CALU, FMNL2, SFTPA2, SRPK2, HSPA5, CMTM8, ABTB2, GALNT6, ROBO1, EPS8, ARHGAP35, MEGF9,
DOCK4, ERRFI1, TMBIM6, SQLE, CDH2, RBM20, TRIM2, MAST3, CAVIN1, SERPINB1, OLFML2A, TGM2, RAB31, STK33, STOX2, USP53, RERE, RND3, SCGB1D1, EVL, BRI3BP, MUSK, AHNAK2, LTBP4, TAF2,
MYH9, ANK3, SCAP, EXTL3, GOLGA4, PRAG1, RUNX1, SDK1, URB1, OTUD5, FBXW8, SLC2A3, COL26A1, TOR1AIP2, NRG2, SND1, TANC2, PDE4B, USP7, DHCR24, LGSN, UBAP1, UBB, SKAP2, ENAH,
GDA, HIP1, TSPAN5, SEZ6L2, PABPC1, KRT18, GPRC5A, ROCK2, PICALM, ZP3, SLMAP, GMCL1, AKAP6, FGD4, LHFPL2, PRKAA2, LPIN2, PUS7, WDPCP, CALM1, ACSS2, NEDD4L, EAPP, NSMCE2, PPFIA1,
ATP6V1D, BCAS1, B4GALT5, ATP1B1, PLIN3, KLHL29, TYW1B, RPL23, HIF1A, PFKP, DNM3, CLU, EML4, CLMN, THOC2, DDB1, LDLR, GOLM2, RDH11, PALLD, ABLIM2, ATP8B1, ANKRD12, CEMIP2, APLP1,
PPM1H, EDA, AMBRA1, MKNK2, SHKBP1, SLC23A1, RPL37, PUM1, SYNGR2, SH3PXD2B, SDK2, CACNA1G, S100A6, RPS6KA1, MECP2, RPLP0, PLOD2, ARHGAP18, MYO1B, SPIRE1, ACSL3, ECE1, MALT1, UBE2H, EMP2,
NHERF1, AKR1C2, SLC12A2, DYNC2I1, APBB2, BICDL1, ARID5B, DIAPH2, FBXO9, MACF1, ATF6, BAZ2A, CLIP2, FRAS1, ESRRG, EMC10, ITGB4, ZFAND3, PLPP1, BMERB1, MRPL13, LAPTM4B, PTPRJ, RDX, CRIM1,
TNS4, FZR1, ACTN4, KIF3A, SLC8A1, HELZ, ABLIM1, SOAT1, STT3B, MLEC, ZNF217, ARPC1B, TRAK1, MARCHF9, ABI2, SKAP1, APP, ZMYND8, MGST3, PLD5, FTO, SLC44A1, CALCR, DCBLD2, UBAP2,
HABP4, PCSK5, TBC1D8B, FBH1, PTEN, UNC13A, PON2, PIKFYVE, TMEM135, KTN1, CEP290, AHNAK, KDM4C, ADAM22, CHST11, SLC4A8, IL6ST, RRBP1, ACSL4, VDAC2, PDXK, METAP2, PRSS3, CALD1, TGOLN2

Down-regulated or lower (500):
FAF2, GOLGB1, NSRP1, GPATCH8, PLEKHA6, ACTR2, MCPH1, CNTN1, LLGL2, OSGIN2, MON2, KIAA1549, RPS6, HECTD1, ABCC2, ASPM, SQSTM1, TBC1D14, FRMD3, IQGAP1, NF1, CHD3, SPATS2L, TMPRSS4, MYO5C,
PDE10A, PCDHB16, LITAF, ST6GAL2, NTN4, FILIP1, PTGR1, SLC7A11, EIF4B, INVS, GSR, BBX, GAPDH, DIAPH3, TP63, ASAP1, SETD2, EVA1C, AK1, DERA, SPAG9, TOP2A, ZCCHC7, UBA2, ABR,
GOSR1, RAB3GAP2, NDUFS4, IGSF11, WRN, AKR1B10, ASH1L, MAP7, TUBB, SLC7A5, EPHX1, TCF12, LOC112694756, CERS6, CDK13, RPS19, MAPK6, FBXO17, GALNT15, FLVCR1, DIS3L2, ARID1A, NRG1, FN1, RBM39,
SMIM44, MGLL, TASOR2, SNAP25, JMJD1C, TRAM1, QSER1, INO80, ATP1B3, LPGAT1, ARHGAP11B, RC3H1, DHTKD1, SBF2, ZNF638, LRP10, ECI1, KIFC3, PDE8A, RBBP8, ADNP, CUX1, PHLPP1, HSPA9, ZFHX3,
DNAJC11, EHBP1, FANCI, SCAF8, EEF2K, GRAMD1B, GPC6, PDE3A, SLC25A2, EHMT1, ZBTB20, C2CD5, MDM4, KRT81, ELF2, HACD2, CTNNA1, ELMO1, CACNA1D, PARP4, AP2B1, NETO2, CAPN2, KPNB1, MED13,
MSI2, TMSB10, TMOD3, CAMK2D, CNTNAP3B, PRC1, DIAPH1, POLA1, FAM222B, MYOF, SUCLG2, HELLS, DDB2, RNF34, OSBPL10, PHKB, DUSP4, CCT4, RPS11, R3HDM1, EGLN1, STAT6, LGALS12, DHDDS, FYCO1,
PDE4D, NCOA1, DNM1, B4GALT1, NPLOC4, PHGDH, VPS35L, TBC1D8, CEP128, SPPL2A, CPLX2, MYO10, KDM5A, SFXN5, HCFC1, PITPNA, EXOC6, VIM, TCF25, RSPO3, DSTN, TUBA1B, SMG6, ABCC4, UBR3,
CRK, FCHSD2, ZRANB3, STX8, ATXN10, ASXL1, PUM2, MCM8, TRPM7, GULP1, HNRNPK, METTL8, SLC22A3, TPM4, MAP3K20, TLE5, XRCC5, MISP, TNPO1, CBFA2T2, GPRIN3, BCAS3, DENND5B, BOD1L1, PRNP,
TBC1D5, UBL4A, RBPMS, CDK12, CACNA2D1, KIF13A, RPTOR, HLCS, UNC13B, GPD2, MDM2, ANP32A, PLEC, ARID1B, TGFBR2, SLC3A2, CREBBP, GRAMD1A, XPO1, KMT5B, MGST1, PCDH9, KANSL1, FUS, COL18A1,
CSDE1, WDR43, EIF2AK2, KDM3B, UNK, CELF1, THADA, DGKG, MKI67, MPRIP, NCOA2, NSD1, CENPP, PCBD2, TUBGCP5, NCOA6, PTPN12, TP53, KANK1, PAPPA, KIF18B, PRR12, TMEM87A, ATG7, CLIP1,
RABL6, PTPN2, AKR1C3, YWHAE, RBFOX2, CCNY, NRP1, DUSP16, GDNF, FBXL17, MLPH, RPRD2, AP3B1, ARID2, ASPH, EIF1, ZNF518A, ECT2, ENO1, SETX, SHANK2, PPP1R13B, BRIP1, WDHD1, LSM14A,
CBFB, CD55, ARPP19, NSMAF, PTPRM, DHRS3, FAM168A, RPL23A, GLYR1, FAM120A, FTL, TMCC1, HGD, MYO19, TRIP12, ZFR, SGCD, PLEKHA5, HSPD1, TCERG1, TLK1, TALDO1, TOGARAM1, ATAD5, CCND1,
PLAA, ZBTB38, RAB1A, PA2G4, SEPTIN6, ALDH3A1, GPR39, TNRC6A, ZNF146, HNRNPUL1, CPEB2, FA2H, HSP90AA1, BRAF, OPHN1, OLA1, WDR62, THSD4, CAPNS1, NR3C1, MKLN1, RIN2, IGBP1, VCP, SENP6,
STAU1, TRA2A, SLC25A13, SCAF11, RPL8, FHIT, RSF1, TMPO, N4BP2L2, SRFBP1, NAMPT, SOS1, AQR, ENOSF1, NOP58, EFTUD2, CDKAL1, MSH3, PER2, SRSF4, LIN9, HDAC8, RBM6, GPR135, EEF1D,
WWOX, ZNF280D, TNRC18, RBFOX3, METTL16, BAZ2B, CTCF, MPHOSPH9, ARL15, LIMD1, CHD9, SIPA1L3, CCND3, REV3L, KLF12, VKORC1L1, IBTK, CLASP1, CDC27, ZNF618, UBE2Z, RHPN2, LRRFIP2, ICE2, RICTOR,
KYNU, PBRM1, ABCC1, NFATC2IP, DLGAP5, PPP6R3, NEMF, AOPEP, FARS2, MTCL2, BMPR1B, PTPRA, DCAF7, HDGF, RPL13A, CENPF, MTHFD1L, ANP32B, CFLAR, FTH1, SMC1A, KNTC1, BPTF, BCL2L13, ALDH3B1,
SEPTIN9, HNRNPU, GBE1, TFPI, GTF3C2, SPECC1, IGF2BP3, USP36, GNPDA1, PRPF8, SSH2, PAFAH1B1, PHACTR4, CHD8, UPF2, FBXO42, ATAD2B, RNF19A, NCOR1, KIF21A, TFDP2, LARGE1, ABCC3, SNRPB, EPB41L1,
IGF2BP1, KIAA0319L, BRCA1, TAOK1, DAPK1, NUCKS1, RSL1D1, GCLM, GGNBP2, LARP1, RNF213, ATE1, TRAF3, TENT2, COMMD10, PPP4R3A, USP34, GTF2I, ATRX, TNS3, HIPK2, MED13L, PMEPA1, LRMDA, NEDD4,
LRP8, ANKFY1, BAZ1B, UBTF, MBD5, GCNT2, IRS2, SRRM2, ETV6, ARFGEF2, ARID4B, CNTNAP3, GMPS, DOCK10, GCLC, SYNE2, JUP, CCDC138, ZMYM2, NUP107, SH2D4A, AMIGO2, ERBIN, IMMP2L, TFCP2,
MRTFB, SETBP1, NFIA, QRICH1, SPIDR, DRC8, SUMF1, CSGALNACT1, SUPT6H, GEN1, PATJ, PCGF6, MYO5A, TTC28, UBE2R2, FUBP3, SP3, NFIB, CDR2, PRR11, AKT2, NHSL1, NSD2, HIPK3, THSD7A
